PRKACA KNOCKOUT MOUSE GSE20984 SAMPLE 2058
Mus musculus, KEA3, kinase perturbations GEO library

Content: genes that change after a single kinase is perturbed (GEO study)

Genes (218):
Abra, Acan, Acta1, Acta2, Actb, Actg2, Actn1, Actn3, Actr3, Adgre1, Aebp1, Ankrd1, Anxa2, Anxa3, Anxa5, Aqp1, Arl6ip1, Arpc3, Asb2, Atp12a, Atp2a1, Atp5mc1, Atp6ap1, Atp6v1b2, B2m,
Bglap, Bglap2, Bglap3, Bgn, C1qb, C1qc, C3, Ca3, Calm2, Calm3, Ccl8, Cd164, Cd74, Chi3l1, Ckb, Clec2d, Coa3, Col1a1, Col1a2, Col2a1, Col3a1, Col5a1, Col6a1, Col6a2, Comp,
Coro1c, Cox6a2, Cstb, Ctnnb1, Ctsb, Ctsk, Ctss, Cxcl13, Ddit4l, Dpp8, Dynll1, Ecm1, Eeig1, Efemp2, Emb, Eno1, Fbn1, Fhl1, Fstl1, Fth1, Gja1, Gpx1, Grb10, Grk2, Grn,
Gstp2, H2-Aa, H2-Ab1, H2-Eb1, Hk2, Hmgcs1, Hmgn2, Hr, Ibsp, Id4, Idh2, Igfbp4, Igfbp5, Itpr1, Jpt1, Klf3, Krt10, Krtap19-4, Krtap5-1, Ky, Laptm5, Lbp, Lce1c, Lgals1, Lgals3,
Lgmn, Litaf, Loricrin, Loxl1, Lrrc15, Lsp1, Lum, Ly6c1, Ly6a, Lyz1, Lyz2, Man2b1, Marcks, Med28, Mettl21c, Mif, Mmp13, Mmp14, Mmp2, Mmp9, Morf4l2, Mtch1, Mybpc2, Myh1, Myh9,
Mylpf, Myl2, Myl3, Myoz1, Ndufa13, Nfe2l1, Nme1, Npc2, Nptn, Nrep, Olfml2b, Ostc, P4hb, Park7, Pcolce2, Pde4dip, Pdlim3, Pdpn, Pgm2, Pi16, Pkia, Pkm, Ppic, Ppp1r14c, Ppp1r27,
Ppp1r3c, Ppp3r1, Prkaca, Prkacb, Prnp, Prr13, Prss35, Psap, Ptma, Ptn, Pvalb, Rab2a, Ramp2, Rpl23, Rplp1, Rps12, Rps14, Rps2, Rps26, Rps3a1, Rps9, S100a11, S100a4, Samd9l, Sat1,
Satb1, Scara3, Scara5, Sem1, Sfrp2, Sgk1, Sh3bgrl3, Slpi, Smim14, Sp7, Sparc, Spon2, Spp1, Srgn, Tax1bp3, Tcea3, Tceal5, Tecr, Tgfbr2, Tgm2, Thbd, Timp1, Tmbim6, Tmod4, Tnc,
Tnfrsf12a, Tnnc1, Tnnc2, Tnni2, Tnnt1, Tpi1, Tpm1, Trim72, Ttn, Tuba1b, Tubb5, Twsg1, Ubb, Vegfa, Vim, Xirp1, Ywhaq, Zeb2
